Organism: Mus musculus
Source: Enrichr library Disease Perturbations from GEO
Set type: genes differentially expressed in disease samples or models against controls
Resource: http://www.ncbi.nlm.nih.gov/geo/

Up-regulated or higher (318):
1110004F10Rik, 2410002F23Rik, Abcb1b, Abcd3, Acadm, Acly, Acsl4, Acta1, Actc1, Actr3, Adh1, Adh5, Adipoq, Ahnak, Akr1c13, Aldh1a1, Aldh1a7, Aldh2, Amotl2, Anxa11, App, Arf1, Arih1, Arl2bp, Arl6ip1,
Armcx2, Arpc2, Arpc3, Atp1b3, Atp2a1, Aurkaip1, B2m, Bag3, Bex4, Bgn, Bnip3l, Btg1, Btg2, C4a, Ca3, Casq1, Cbx4, Ccn2, Ccnl2, Cct4, Cd59a, Cd63, Cd9, Cdo1, Cebpb,
Cebpd, Cfd, Cfh, Cfhr1, Cfhr4, Chga, Cirbp, Cited2, Clk1, Clptm1, Copz2, Cpe, Cpt1a, Csde1, Csrp1, Cstb, Ctnnb1, Ctsz, Cul4a, Cxcr4, Cyb5a, Cyp2e1, Cyp4b1, Cyp4v3, Dab2,
Dazap2, Dcn, Dek, Dhcr7, Dlk1, Dnaaf10, Dock9, Dstn, Dusp1, Dynll1, Dynll2, Dynlt1a, Eef2, Eif1, Eif3c, Eif4a2, Emg1, Eno3, Entpd4, Ephx1, Erh, Errfi1, F11r, Fads1, Fam50a,
Fcf1, Fdx1, Fgfr2, Fos, Ftl1-ps2, Fxyd1, Gadd45b, Gdpd3, Ghitm, Glo1, Glud1, Gm11353, Gm11847, Gm15772, Gm2a, Gm4983, Gm6570, Gnb1, Gng5, Gnpat, Gsn, Gstk1, H2-D1, H2-Ea, H2-K1,
H2-K2, H2-L, H3f3a, H3f3b, Hao2, Hbb-b1, Hbb-b2, Hes6, Hgsnat, Hk1, Hmgb3, Hmgn1, Hmgn2-ps1, Hnrnph1, Hsd17b10, Hsd3b1, Hsd3b6, Hsp90aa1, Hsp90b1, Hspa1a, Hspa1b, Hspa8, Hspd1, Hspe1, Hsph1,
Htatip2, Ier2, Ifi27l2a, Igfbp6, Itm2b, Ivns1abp, Junb, Laptm4a, Ldaf1, Lin7c, LOC100504882, Ly6d, Marchf6, Mat2a, Matr3, Mbnl1, Mcl1, Mef2d, Mff, Mgp, Mgst2, Mgst3, Morf4l1, Morf4l2, Mrfap1,
Mrpl24, Myh4, Myl1, Ndfip1, Ndrg1, Nfe2l2, Nipsnap2, Nop10, Npc1, Npm1, Nr4a1, Pabpc1, Pcbp1, Pcbp2, Pcyt2, Pdrg1, Per1, Pim1, Pim3, Plac9, Plpp1, Pnmt, Ppp1cb, Ppp1r21, Prdx3,
Psat1, Psma3, Psmb6, Ptbp3, Ptma, Ptp4a2, Pttg1ip, Pvalb, Qdpr, Rab18, Rab5a, Rabac1, Rack1, Raly, Ramac, Rbm3, Resp18, Retn, Rgcc, Rgs2, Rhob, Rnasek, Rnaset2a, Rnf145, Rnf181,
Rpl10, Rpl10a, Rpl12-ps1, Rpl13, Rpl19, Rpl21, Rpl22l1, Rpl23a, Rpl27a, Rpl27a-ps4, Rpl3, Rpl34, Rpl36, Rpl37, Rpl5, Rpl6, Rpl7, Rpl7a, Rplp0, Rplp1, Rps11, Rps15a, Rps16-ps2, Rps18-ps6, Rps23,
Rps24, Rps26, Rps27a, Rps27rt, Rps3, Rps3a1, Rps5, Rps7, Rpsa-ps10, Rsph3b, Rsrp1, S100a11, Saraf, Scarb1, Scg2, Scx, Sec61g, Selenos, Serinc3, Serpinb6a, Serping1, Slc23a2, Slc25a25, Slc27a3, Slc3a2,
Slc4a3, Snrpe, Sod1, Srsf11, Srsf5, St3gal5, Strn3, Sumo3, Tcf12, Me1, Th, Thumpd1, Timcc, Tmco1, Tmed3, Tmem123, Tmem230, Tmem43, Tmsb4x, Tnnc2, Tnnt3, Tob1, Tra2b, Tradd, Tsnax, Tspo,
Txn1, Txn2, Txndc16, Ube2g1, Ubl3, Ugdh, Unc50, Vamp8, Vegfd, Wnt4, Ybx1, Zc3h12c, Zfand5, Zfp207, Zfp36l1, Zfp703, Zmynd11

Down-regulated or lower (282):
Acaa2 Aco2 Acot13 Acsl1 Acsl5 Actb Adipor2 Adissp Ahcyl1 Aifm1 Akr1a1 Akr1b7 Alas1 Aldh9a1 Aldoa Anxa5 Aoc3 Apoc1 Arhgdia Arxes2 Atox1 Atp5f1a Atp5mj Atp5mk Atp5po
Atp6v0b Atp6v0c Atp6v1d Atraid Bbln BC094435 Bcat2 Bsg C3 Capns1 Cd1d1 Cdkn1c Cebpa Ces1d Cfl1 Chchd10 Chd4 Cidea Ckb Cltc Cog6 Col4a2 Col6a1 Comt Coq9
Cox5b Cox6a1 Cox7a1 Cox7a2 Cox7b Cox7c Cox8b Cpt2 Cs Scp2 Ctsd Ctsf Cyb561 Cyb5b Cyb5r3 Cyc1 Cyp11a1 Cyp21a1 Dbi Dctn5 Ddc Ddhd2 Decr1 Dhrs7 Dlst
Dnajc15 Dusp6 Dync1h1 Ech1 Echs1 Eci1 Eef1a1 Efhd1 Efna3 Elovl5 Elovl6 Eno1b Esd Etfa Etfb Etfdh Fah Fasn Fdps Fdxr Fggy Fh1 Fkbp1a Flot1 Fmc1
Fscn1 Gapdh Gdi1 Gja1 Gm10221 Gm10845 GM19491 Gm4354 Gm44502 Gnas Gpam Gpd1 Gpd2 Gpi1 Gpx3 Grcc10 Gstm1 Gstm2 Gstp1 H1f2 H2-Q10 H2-T18 H2ac6 H2af-ps2 H2az2
H3c14 H6pd Hadh Hadhb Hgs Hint1 Hmox1 Hsd17b4 Idh1 Ifi27 Ifitm3 Ift88 Il10rb Itm2c Jund Kcnk3 Kdg4 Lamp1 Laptm4b Ldha Dld Ldlr Lgals3bp Lgmn Lipe
Ly6e Macf1 Mcfd2 Mdh2 Meg3 Mgst1 Micos10 Mlf2 Mlycd Mmut Mpc2 Mrap Mrpl12 Mrpl3 Mrpl30 Mrps34 Mtch2 Myl12b Nat8f1 Ndufa11 Ndufa2 Ndufa5 Ndufa7 Ndufa8 Ndufa9
Ndufab1 Ndufb11 Ndufb2 Ndufb5 Ndufb6 Ndufb7 Ndufb8 Ndufb9 Ndufs1 Ndufs3 Ndufs5 Ndufs6 Ndufv1 Ndufv2 Nucb1 Oaz1-ps Ogdh Park7 Parm1 Pck1 Pcolce Pdha1 Pdhb Pdk4 Pgam1
Pkm Plbd1 Plin2 Plk3 Plxnd1 Pnpla2 Pnrc2 Polr2l Ppa1 Ppia Ppp2r5a Prdx1 Prdx5 Prlr Psd Psmb2 Psmc6 Ptms Rab5if Ran Rap1gap Rasd1 Rbbp4 Rbbp7 Reep5
Rpl41 Rps10 Rps2 Rps28 Rxrb Scd1 Sdhb Sdhc Sdhd Sec61b Septin9 Serpinh1 Slc25a1 Slc25a20 Slc25a39 Slc27a1 Slc4a4 Smdt1 Snrpb Sod2 Sod3 Sparc Spg21 Sqstm1 Srebf1
Strap Suclg1 Taldo1 Thrsp Timm13 Tkt Tle5 Tmed10 Tmem176b Tmem50b Tomm7 Trp53inp2 Tuba1a Tuba1b Tuba1c Tubb2a Tubb3 Tubb5 Txnip Ubb Ubc Ucp1 Ucp3 Uqcr10 Uqcr11
Uqcrb Uqcrc1 Uqcrc2 Uqcrh Uqcrq Yipf4 Zwint

Gene set: Hypertension C0020538 mouse GSE1674 sample 400
Study: GSE1674
